Organism: Homo sapiens
Source: Harmonizome dataset LINCS L1000 CMAP Chemical Perturbation Consensus Signatures
Set type: small molecule perturbation
Association: gene-small molecule associations by differential expression of gene following small molecule perturbation
Measurement: gene expression by L1000 assay

Increased expression (210):
MBD1, KPNA2, UBR5, RHOBTB3, RANBP9, RNF4, ADH1B, TIMP2, MATR3, IFI27, SPTBN1, ABCD3, FABP4, CDH11, CKS2, FAM13B, TRAK1, OAS2, FBLN5, ABCA8, CPSF6, CALCRL, PIP4K2A, EMP2, RBM39,
FRYL, BUB1, DCHS1, ABCB4, MFAP4, FEZ1, LAPTM5, CUL3, HCCS, NUP153, EMCN, SAR1A, ELOC, SOX10, MAP4K1, HOXA5, EIF4G2, ENDOD1, SOWAHC, IFI44, KITLG, PBK, IFNGR1, PJA2, IFI44L,
CFI, ETNK2, ASPA, CCDC102B, SERPINF1, ARHGEF5, QKI, SFPQ, PIK3CA, PCBP1, MARCHF6, SDS, MRPS30, SAP30L, PCYOX1, SLC25A5, PRPF40A, ALDH3B2, F2R, MYO1B, ADAM12, FTO, KIF23, NAPG, CDCA4,
TNFAIP1, PROSER1, HNRNPK, HMBOX1, SDHA, HPD, HELZ, PDE6A, HYAL1, SELENOP, ISOC1, ASH1L, CALHM2, PDPN, POSTN, RAB14, STAU2, UFM1, TSPAN3, ACTA2, BPNT2, CPB2, PCDHGC3, SDF2, PTPRZ1,
ACSS3, SULT2A1, RANBP2, NSUN6, TYRP1, THBS2, LYPLA1, UBE2D2, PLEKHF2, HNRNPA3, LOC730101, CALD1, TRIM22, CCN2, HDAC6, MCAM, IRF9, ZMAT3, YWHAZ, COX6C, SPARC, ZNF706, TFCP2L1, RPS27L, IFI6,
GHR, CBR3, TDO2, FMR1, CDCA3, F3, CDH5, APOC3, SKP1, DAB2, RNF39, DPY19L1, PROS1, CDO1, CAV2, TMEM70, BICD2, DIS3, CBFB, ROCK1, SLC24A2, SH3PXD2A, TRPV1, ITIH2, STK10,
MYLIP, PRPSAP1, RHOA, FNBP1, DDX5, LZTS1, AQP1, MSH6, ZNF778, TWIST1, KIF20A, CEL, TAB2, NFYB, ITPRID2, SF3B1, KIF11, VANGL1, PRRX1, KCTD12, FAM168B, SLC6A2, NIPBL, MAP3K2, TYMS,
MECP2, VDAC2, DYNLL1, PDZD2, LUM, PNN, MINDY2, TENT4A, SYBU, FERMT2, CHD1, PTPN21, PDZD8, TCP1, PPP6C, IFIT1, STARD7, ZNF221, FZD4, TMEM50A, GAB1, FKTN, ENY2, ZNF665, SS18,
ASPM, CPE, GPC4, PRRC2B, NDUFA8, SRPX, TENT5A, ATP10B, RNF44, PDE6G

Decreased expression (282):
EML3 SIRAL2 PPIE CGREF1 UBXN6 TJAP1 TAF6 THADA PANK4 METTL22 INTS11 OGFOD3 LMAN1L RFPL2 ALG12 GALE CPLX2 DNPH1 SLC11A2 ZNF783 NADK VEGFA LSM7 DNAJC11 ADM
TREM1 QTRT1 CDC16 DRAP1 TTC4 SRCAP DCTD ABCC10 STYXL1 IL1B BCL2A1 TBL3 PDX1 TSPOAP1 TXN2 SFI1 OR7C1 CARD9 OR2B6 S100A12 TUBBP5 MPI MLST8 SLC15A2 TBL1X
KCNN2 PLAUR CD68 PICALM PIWIL1 PEX14 AOC4P AGTR2 CXCL5 PTCD1 COPS6 YARS1 APTX SNU13 MAP6D1 ZBTB22 MFSD1 FIS1 INPP1 PTGS2 HDDC2 RFPL3 SLC7A11 SIGLEC15 ECSIT
KCNA4 MSRB1 GSAP METTL1 TRPV6 ADGRV1 FKBP2 KSR1 FARP1 NLRP3 PPAN ITGB1BP2 ERLIN1 LDB3 TOR3A DZANK1 RCC1L CDC34 MYL5 DVL1 CRYGD TRMU ZKSCAN7 MCM5 ZNF804A
SLC14A1 AKR7A2 WRAP73 ENO1 RRP12 DDIT4 MGAT4C STAMBP MORC1 TUBGCP2 MTG1 CCDC134 PES1 DFFB SERPINI2 GFOD3P ACP3 TRAPPC11 UROD TOM1 CLPS PPCDC IPCEF1 TMED1 PYCR1
UTS2 PNKP ARHGEF10L ANKRD6 BNIP3 FHIT CNKSR2 ZNF556 EGFL7 GTPBP10 OGFOD2 DGKB ACTR3B CHN2 CAMKMT PEX10 PPP1R17 PGD GLB1L2 TMEM147 ESR2 MPST KLK3 DPY19L2P2 PDSS2
TRIM17 DCX ZNF593 ABCA11P KRABD4 MYOD1 AURKAIP1 MEFV CROCCP2 PUM3 CT62 THOP1 ARG2 TMED3 MPO GRWD1 TRPV5 GDAP1L1 ACVR2B-AS1 HMGCL CCDC106 TMCO6 CUL7 SEMA4A CXCL3
POFUT2 CDY1 LAMA1 FOXE3 LYRM1 TARBP2 CDC73 ERLIN2 SLITRK2 FAAP100 ATAD3A TRIT1 HEMK1 SLC9A5 DLG4 DTNB BANP CTRB2 POLR2F PDS5B ZBTB48 SLC35E3 EFCAB6 PSD RRAGA
RBM17 ZNF767P LRRC47 DET1 ALDH4A1 HIF1A LRRC14 ID4 FASTK GALNT3 NMB HPCAL4 SND1 COL4A5 MOK LUZP2 DOC2A LILRA2 CAPN1 KCNK5 MILR1 BTBD2 BRD7P3 ELOVL1 CSNK1G2
MEPE OLFM4 PIAS4 GPATCH3 GCAT LGR5 COCH ACP2 JMJD7 SLC12A1 BRS3 EIF4EBP1 PHLDA1 DPAGT1 KCNJ15 RDH8 ZBBX AGPAT4 LRAT NT5C2 H2BC12 IL17A CSN1S1 LRRN2 COPZ1
PLA2G6 GPR162 PICK1 CLGN NPM3 STOML1 IAPP ATP5MF THNSL1 CSPP1 PDXK POGLUT1 SPOP MYG1 RBM28 IFNB1 PAQR5 FAM204A ZDHHC4 STC1 MTCH1 SGSH AZU1 POMGNT1 PPBP
KLK2 OR7E14P CPA1 ADAM3A EIPR1 NTHL1 MVD

Set: BRD-K33260002
